GSE112202_6_v_1_digoxin_human
Homo sapiens, Harmonizome dataset RummaGEO Drug Perturbation Signatures

gender female age /variation tert wild type tumor histology thyroid cancer agent digoxin non medullary carcinoma vs gender age /variation tert mutant tumor histology papillary thyroid cancer agent none non medullary carcinoma (RummaGEO, )

Study: GSE112202
Link: https://rummageo.com/term-search?q=GSE112202
Set type: drug perturbation
Association: gene-drug perturbation associations by differential expression of gene following drug perturbation
Measurement: gene expression by RNA-seq

Increased expression (3):
- POU4F1 (POU class 4 homeobox 1)
- SPDYE2B (speedy/RINGO cell cycle regulator family member E2B)
- DRC5 (dynein regulatory complex subunit 5)
